Organism: Mus musculus
Source: KnockTF
Method: differential expression after knockdown or knockout of a transcription factor or cofactor; direction is not given

Most changed genes, in the source's order (200):
Fgb, Ugt2b5, Apcs, Apof, Apoa1, Akr1c6, Ambp, Cyp2d26, Cyp3a25, Resp18, Fgg, Pzp2, Glycam1, Hsd3b5, Gnmt, Saa1, Mup3, Hpx, Cpb2, Hsd17b2, Gc, Plg, Serpina3k, Serpina1c, Cyp2d10,
Pah, Ces1c, Fga, Spp1, Sost, Clca2, Amer2, Arg1, Fabp1, Bhmt, Elovl2, Mrap2, Alb, Gpr22, Lhfpl5, Proc, Cyp1a2, Ttr, Mug1, Asgr1, Fgl1, F12, C8a, Cps1, C9,
Ly9, Hsd3b1, C4bp, Angptl3, Crabp2, Serpina1b, Hao1, Rgn, Ces2a, Amph, Snap25, C8b, Tcstv3, Orm2, Rtn1, Clec4d, Lect2, Slfn4, Mup10, Fcgr4, Cadps, Tmprss11g, Hcrtr1, Hc, Ccr1,
AI507597, Serpina11, Ms4a4c, Ahsg, Coxfa4l3, Cxcl2, Scg2, Mapk10, Slc7a14, Tdo2, Cyp3a11, Sirpb1a, Apob, Il6, Saa3, Fam163a, Apoa2, Ugt2b1, Slc18a2, BC147527, Tubb3, Cyp26a1, Th, Scg5, Ddc,
Mab21l1, Serpina3g, Dmkn, Ctsg, Egfl6, Cyp4f18, Wif1, Nefm, Clec4n, Fbp1, Pglyrp2, Gje1, Chrna1, Npy, Ugt2a3, Ripply2, Nefl, Rdh7, Tmem130, Slc22a27, Vtn, Cckar, Mat1a, Ugt3a2, Cfhr1,
Elavl2, Treml6, Ccl3, Azgp1, Pla2g5, Apoh, Slfn1, Bex2, Dmgdh, Aadat, Vgf, Saa2, Omg, Aldob, Tff3, Syt9, Vstm2a, Gulo, Rit2, Cntn5, Cxcl3, Bex1, Dbh, Mbl2, Snap91,
Cd72, F13b, Ugt2b34, Rab3c, Hcn1, Mpeg1, Hao2, Cxcl5, Apoc2, Otc, Chrna3, Crp, Apom, Gap43, Lst1, Mmp13, Ms4a6d, Clec4e, Chgb, Csf3r, Cyp2c70, Slc35f3, Cfi, Cyb5r2, Hhip,
Ifit1, Mx1, Cxcl10, Trem2, Crct1, Casq1, S100a9, Aox3, Serpinb2, Il17b, Lcn2, Nr1i3, Aif1, Sult4a1, Slc6a15, Fabp2, Ugt2b36, Il1b, Klra2, Syt4, Slco1b2, Hmox1, Serpinc1, Spink10, Uox

Perturbed factor: Smad4 (DataSet_11_128)
